Organism: Homo sapiens
Source: CytoSig, expression response to cytokine treatment

Most responsive genes, best first:
- Up: DUSP5, FOSL1, AKAP12, G0S2, ARL4C, HBEGF, SLC20A1, NT5E, RGS2, TIMP1, DUSP4, BCAR3, VEGFA, RASA2, IER3, JUN, TNFAIP3, CEMIP, ETS1, DUSP1, PHLDA1, MAFF, S100A2, FSCN1, EGR1, ODC1, EGR3, EFNB2, CHIC2, TAGLN, ZFP36, UPP1, PTGS2, EHD1, ENC1, CDKN1A, ARHGEF2, NIP7, YRDC, CHAC1, CD44, NXT1, PLEC, STX1A, DDX21, CSGALNACT2, LRCH1, NOCT, TNFRSF10D, TPM4, TNFRSF10B, PNO1, PDK1, CD3EAP, RASA3, SMTN, STMN3, PANX1, TUBB6, KIF14, SERPINB8, EIF5A2, SH2B3, TRIP13, TDG, B3GNT2, SACS, GEM, MAK16, C3orf52, MCL1, SCAF4, EGR2, INSIG1, CD59, PPRC1, PEA15, XBP1, BCL7B, MICAL2, ENO2, CBL, POLR3D, SCG5, RNF24, IER2, PMM2, LRRFIP1, FAM216A, MAP4K4, PTGER4, FJX1, LIG4, PAK1IP1, TIPARP, DOCK4, COQ10B, MAP7D1, DDX50, TUBG1, NET1, ELK3, NRIP3, SOWAHC, MTHFD2, UAP1, SLC2A1, SLC4A7, GNL2, ERCC1, JUNB, CEP83, CAP1, DLGAP4, ITCH, MAGOHB, RCL1, PLCXD1, TIGAR, ADAM19, MTMR11, CYCS, KLF10, KLF6, XPO4, CCDC85B, NDEL1, CDK5R1, TRMT13, MIS12, CAPRIN2, BRIX1, SF1, SPRED2, OSTM1, PLAT, JMJD6, TGFBR1, DDX31, PROCR, NUP58, NOP16, MYL12A, RHOG, BCCIP, MTMR9, THBS1, TMEM41B, TAF1A, EXOSC9, KDM7A, SYT11, HPCAL1, FAM214B, SPHK1, SENP5, TRIO, MYO1E, HIC1, ELK1, NOLC1, MALT1, ANKRD27, ETV1, CANT1, AFF4, PKP2, TNC, MTRF1L, ZYX, GABPB1, MSN, ZNF274, ZWILCH
- Down: SRD5A3, CITED2, ZSCAN31, CDKN2B, ZFYVE26, ZKSCAN1, GBP2, CDKN2C, EPHX1, ANKRA2, TRAPPC2, CDKN1B, NR1D2, DTX4, PSMB8, ERMP1, ADI1, REPIN1, ZNF211, METTL18, RPS28, IMPA2, PPL, GOLPH3L, CREBL2, CYP1B1, HMGN3, CRIP2, PCYOX1, NNT, RAB15, SAC3D1, IRF1, PEX11B, ZC3HAV1, PBXIP1, TXNIP, CRBN, SLC25A1, CLUAP1, EIF4B, RMND1, IDH2, SLC1A4, C2orf49, TRAPPC6A, ENDOG, PIK3C2B, ZNF264, KLHL24, SMIM14, MVP, MEGF9, BTG2, TKT, ZNF358, RETSAT, ARL6IP5, NCOA2, ZNF184, PGD, TP53, ETFB, DHX40, ORAI3, THYN1, SCPEP1, PNRC1, POR, ING4, FLOT2, IFIT3, ADD3, JAG2, SEPHS1, ALDH5A1, CEP350, CTSD, HINFP, ZSCAN16, IFT74, MAN1A2, TPGS2, RAB9A, AP1S1, CDC25B, EID1, MXI1, CCS, PEBP1, PAPOLG, IKZF2, MPST, ANKMY2, CNPPD1, HADHA, IFNGR1, COG4, ECI1, CYBRD1, STXBP3, XPA, ECHDC1, ARMCX3, DHFR, MCCC1, TCEAL4, ADNP, SAV1, PIK3R3, TRIM5, ZNF292, GPX4, MAVS, SNRPE, WIPI2, MAN2A1, CYB561, CEBPD, PHLPP1, STAT2, MSRB2, ZNF43, SLC25A36, GALNT7, PIGV, LETMD1, PXMP4, SUN2, USP5, TOPBP1, ZNF623, DHRS1, PHKB, NFAT5, CLIP1, ZC2HC1A, AASS, RPP14, PPCS, PSD3, PLPP3, CTSO, SCP2, VAMP1, ANXA4, CBX1, TFDP2, ERBB3, CARHSP1, RFX5, C1S, FAM114A1, CACNB3, COQ3, CTSB, TTC30A, PNPO, TUFT1, SLC29A3, MAP2K2, CNPY3, GNS, CAMK2G, REL, NMRK1, CIRBP, PGM1, PXDC1, DNAJB4, BRD3, DNASE2, TMEM187, PMVK, ZNF813, WDR47, PAPSS2, ERMAP, RNF146, PRKX, CACFD1, PSMB10, MYO6, SMUG1, FOXN3, HIGD2A, RWDD2B, SURF1, DHTKD1, LFNG, APPL2, MPP5, ZNF79, NMI, NFATC3, CTSH, CCNG1, ADA, CCDC28A, NAPA, PPP2R3A, SUOX, DDIT4, RAB30, CDKN2AIP, UBXN2B, HERC2, C2orf68, GSN, ZFPL1, PTCD3, MUC1, SMARCE1, CTSA, PHB, RBL2, MKRN1, ID3, DYNC1H1, ZBTB10, CDK5RAP3, CHMP1B, PDLIM1, ANKRD49, CCDC6, TMEM254, CTCF, CPSF1, CNP, LRBA, DBR1, NMT2, TLK1, ZBTB44, ZNF606, ERAP2, COX5B, CCDC25, CES2, ETAA1, NAP1L1, PEX10, METTL7A, GGCT, SQSTM1, PGLS, VPS28, ZNF37A, RMND5A, RPRD2, DCTN3, MAN2B1, SGSM2, PAM, ATG10, MIA3, DHX32, TP53I3, IDH1, PALB2, ALAD, EXPH5, STX7, ATF7IP2, MRFAP1L1, NFKBIA, NUCKS1, PARP16, WDR6, ZNF331, MANSC1, VCPIP1, IMPACT, TM7SF3, LTBP3, UBAC1, THNSL1, DCLRE1A, CAPN7, SRP9, ISCA1, TALDO1, CASP6, SLC25A40, FKBPL, CYB5A, ZNF426, ZNF33B, COX7B, FBXW4, CLK2, DCAF7, VPS35, PRKCSH, TSC1, HSPB1, RNPEP, NIPSNAP1, CIR1, ACSL1, ZNF234, ARHGEF9, ADK, PIN4, LGALS3BP, NAGK, EI24, RIT1, SNX2, AP2B1, CHST12, ALG3, HEG1, TAPBP, ATP1B1, UQCRB, SRI, PEX2, NUP133, LANCL2, TDRKH, ATP8B1, PPP3CA, MED20, TMED1, PIN1

Cytokine: HGF